Set: Srebp1 Keratin 80-Dependent Behavior GSE125128 1
Species: Homo sapiens
Database: Enrichr library RNAseq Automatic GEO Signatures Human
Study: GSE125128
Set type: genes differentially expressed between conditions of a GEO RNA-seq study

Up-regulated or higher (250):
A1BG, ABCD1, AC004980.7, ACOXL, ADAP1, ADCK5, ADCY9, ADGRB1, ADIRF, AJM1, AL136097.1, AMDHD1, ANGPTL2, AP3B2, AP5B1, ARHGAP10, ARHGAP27, ARMC7, ARVCF, ASPA, ASPHD1, ASPSCR1, BATF, BICDL1, BLVRB,
BMP2KL, BMS1P11, BOLA2, BST2, C15orf40, C19orf25, C20orf204, C2CD4A, C8orf76, CACNA1G, CAPN10, CARINH, CATSPER2, CBR3, CCDC17, CCDC85B, CD84, CFAP276, CFD, CLCA3P, CLDN4, CLIP3, CMPK2, CPHL1P, CRB3,
CRELD2, CTB-159G17.4, DACT3, DDX60, DGKQ, DNAJB5, DNM1P47, DOC2A, DUSP4, ECE2, EEF1A1P32, EFCAB12, ELN, EML2, ENDOG, ESRRA, ETF1P2, EVI2B, F12, FAM231D, FAM3A, FBXL15, FCSK, FERMT3, FNDC11,
FTH1P4, GALK2, GAPDHP61, GGT6, GH1, GNB1L, GPM6A, GPR137C, GRAMD2A, GRAMD4P8, GREP1, GSDMD, GUSBP1, GVQW1, HAUS7, HELZ2, HLA-B, HS3ST2, HSD17B14, HSD17B7, HSPA6, HTR2B, IBA57, IFI44, IFI6,
IFIT1, IFIT3, IKBKGP1, INMT, IRAK1, IRF9, ISOC2, KDM4C, KHK, KIF19, KISS1R, KREMEN2, KRT7, LAGE3, LAMTOR4, LGR6, LIME1, LIN7B, LRP5L, LTBP3, MAD1L1, MALL, MANF, MAPK11, MAPK12,
MAPK8IP2, MARCKSL1P2, MARK2P8, MCF2L2, MCRIP2, MEAK7, MEGF6, MESP1, MLXIPL, MLYCD, MNX1, MROH6, MRPL41, MS4A4E, MYEOV, NAA10, NDUFAF6, NFASC, NOL3, NPR3, NRSN1, OAS1, OAS2, OAS3, OSBPL10,
PARD6A, PARP10, PCDHGB3, PDLIM3, PGS1, PLA2G10, PPP1R12C, PPP1R3F, PRKAR1B, PRR27, PRR5, PRXL2B, PSMB8, RAB11FIP1P1, RAB26, RAB3B, RILPL2, RP11-1023L17.2, RP11-10O17.1, RP11-124L9.1, RP11-124L9.2, RP11-12J10.3, RP11-192H23.4, RP11-347C12.3, RP11-366I13.3,
RP11-55J15.2, RP11-570L14.1, RP11-598P20.5, RP11-651P23.4, RP11-791G16.2, RP3-408N23.4, RPL7P49, RPP25, RPS19BP1, RSAD2, RTEL1-TNFRSF6B, RYKP1, SAMD13, SDF2L1, SECTM1, SELENOM, SFMBT2, SH2D3A, SIDT1, SLC16A3, SLC1A6, SLC25A2, SLC27A5, SLC28A2, SLC38A9,
SLC45A4, SLC7A4, SLC7A5P1, SMG1P5, SMIM5, SPAG4, SPDYE2B, SPHK1, SPNS2, SPRN, SRMP2, SRPK3, SSR4, ST3GAL4, STMN3, STRA13, SULT1A3, SULT1C2, SYT13, TAP1, TFPT, TGFBR3L, TM4SF1, TM4SF18, TMC5,
TMEM184A, TMEM187, TMEM191B, TMEM238, TMEM50B, TMPRSS9, TNFRSF19, TSLIG3C, TYMP, TYRO3P, UAP1L1, UBL4A, UNC13A, WDR4, WFDC1, WFDC11, WIPI1, WNT9A, WTIP, ZFP42, ZG16, ZGLP1, ZMAT5, ZNF75A, ZNF772

Down-regulated or lower (250):
ABCB7, ADGRF1, ADGRG6, ADGRL2, AMOT, ANO6, ANP32A, ANTXR1, AP3B1, AR, ARID4A, ARL15, ATP2B4, BASP1, BCL6, BCLAF1, BLTP3B, BMP5, BMPER, BRD7, BRD8, BTG1, C1orf226, C5orf15, CADM2,
CALCOCO2, CAMSAP2, CBLL1, CCNI, CCNK, CD44, CDR1, CGGBP1, CHD3, CLSTN3, CMBL, CNOT6L, COL21A1, COL4A5, COL5A1, CTDNEP1, CTR9, CUL4B, CWC27, CXCL12, CYS1, DAAM1, DDX21, DHX40, DNM1L,
DOK6, DSP, DYNLRB1, EFNA5, EFNB2, EIF5B, ELOVL2, ESF1, FAM168A, FNBP1L, FOSL2, FREM2, FRS2, FXR1, GATA3, GID4, GJA1, GNA13, GOLIM4, GPC6, GTF2A1, HIVEP3, HLA-V, HNRNPA1, HNRNPA3,
HNRNPH2, HNRNPU, HNRNPUL2, HNRNPUL2-BSCL2, HTATSF1, IGF2, IK, IL13RA1, IL24, IPO7, IQGAP1, IQGAP2, ITGB4, JAG1, JAK1, JMJD1C, KCNMB4, KHDRBS1, KIAA1143, KIF2A, KLF10, KLF12, LAMC1, LANCL1, LDOC1,
LEO1, LRATD1, LRRC4C, LRRFIP1, MAOA, MAP4, MCCC2, MEGF9, MGP, MMP16, MNS1, MT-ATP6, MT-ATP8, MT-CO1, MT-CYB, MT-ND1, MT-ND2, MT-ND4, MT-ND4L, MT-ND5, MT-ND6, MTND1P23, MTND2P28, MTRNR2L1, MTRNR2L11,
MTRNR2L12, MTRNR2L8, MYB, MYBL1, MYH9, NAP1L1, NCAM2, NLN, NR3C1, NRCAM, NSA2, NUCKS1, PALLD, PBXIP1, PCBP2, PCDH10, PCDH17, PCDH18, PDCD4, PDE10A, PDE9A, PERP, PGRMC2, PHF3, PIK3R1,
PIK3R3, PIN4, PKNOX2, PLOD2, PMEPA1, PNRC1, PPIG, PRCP, PRDX6, PRKD3, PRKG1, PRR11, PSD3, PSIP1, PSMC5, PTP4A1, PTPRG, PXDN, RAB3GAP1, RABEP1, RASSF8, RBM27, RBMX2, RDX, RFX7,
RHOBTB3, RIMOC1, RNF2, RNF20, RP11-466H18.1, RP11-603J24.9, RP11-641D5.1, RPL22, RPL23AP42, RPL36AL, RPRD2, RYBP, SCAMP1, SCUBE2, SEC24B, SEMA6B, SERTAD2, SESN3, SESTD1, SF3A1, SH3BGRL, SIN3A, SLC24A3, SLC26A2, SLC8A1,
SLITRK4, SLITRK6, SLU7, SMARCA1, SMARCA5, SMARCAD1, SMARCC1, SMC3, SNW1, SOX4, SP1, SPANXA1, SPANXA2, SPTLC2, SRPK2, ST13, STON1, SULF1, SUPT16H, SYT1, TAF15, TCAF1, TCEAL3, TCEAL4, TCN1,
TDRKH, THBS1, THOC2, THRAP3, TIMP2, TRPS1, TXLNG, TYRP1, UBE2H, UBE2R2, UBE2V1, VAV3, VEZF1, WBP11, WDFY1, WIPF1, XRN2, YES1, ZBTB26, ZBTB33, ZC3H13, ZCRB1, ZFHX3, ZNF280C, ZYX
